# monorden-999

Organism: Homo sapiens
Source: Harmonizome dataset CMAP Signatures of Differentially Expressed Genes for Small Molecules
Set type: small molecule perturbation
Association: gene-small molecule associations by differential expression of gene following small molecule perturbation
Measurement: gene expression by microarray

Increased expression (100):
- ABHD4 (abhydrolase domain containing 4, N-acyl phospholipase B)
- ACVR1B (activin A receptor type 1B)
- ADCY7 (adenylate cyclase 7)
- ADM (adrenomedullin)
- AKR1C1 (aldo-keto reductase family 1 member C1)
- AKR1C2 (aldo-keto reductase family 1 member C2)
- AKR1C3 (aldo-keto reductase family 1 member C3)
- ALOX15 (arachidonate 15-lipoxygenase)
- APP (amyloid beta precursor protein)
- ATP2A3 (ATPase sarcoplasmic/endoplasmic reticulum Ca2+ transporting 3)
- B4GALNT1 (beta-1,4-N-acetyl-galactosaminyltransferase 1)
- BAG2 (BAG cochaperone 2)
- BAIAP2 (BAR/IMD domain containing adaptor protein 2)
- BMP8B (bone morphogenetic protein 8b)
- BRF2 (BRF2 general transcription factor IIIB subunit)
- C11orf21 (chromosome 11 open reading frame 21)
- CA11 (carbonic anhydrase 11 (inactive))
- CABIN1 (calcineurin binding protein 1)
- CD53 (CD53 molecule)
- CDC14B (cell division cycle 14B)
- CHORDC1 (cysteine and histidine rich domain containing 1)
- CHRM3 (cholinergic receptor muscarinic 3)
- CLCN5 (Cl-/H+ antiporter 5)
- CSRP2 (cysteine and glycine rich protein 2)
- CXCR4 (C-X-C motif chemokine receptor 4)
- DEF6 (DEF6 guanine nucleotide exchange factor)
- DIDO1 (death inducer-obliterator 1)
- DNAJA1 (DnaJ heat shock protein family (Hsp40) member A1)
- DNAJB1 (DnaJ heat shock protein family (Hsp40) member B1)
- DNAJB4 (DnaJ heat shock protein family (Hsp40) member B4)
- EPHB3 (EPH receptor B3)
- FAM169A (family with sequence similarity 169 member A)
- FGFR2 (fibroblast growth factor receptor 2)
- FRK (fyn related Src family tyrosine kinase)
- GADD45A (growth arrest and DNA damage inducible alpha)
- GAMT (guanidinoacetate N-methyltransferase)
- GOLGA2 (golgin A2)
- GOSR2 (golgi SNAP receptor complex member 2)
- GPX2 (glutathione peroxidase 2)
- HFE (homeostatic iron regulator)
- HMGCS1 (3-hydroxy-3-methylglutaryl-CoA synthase 1)
- HMOX1 (heme oxygenase 1)
- HOXA1 (homeobox A1)
- HSPA1A (heat shock protein family A (Hsp70) member 1A)
- HSPA1L (heat shock protein family A (Hsp70) member 1 like)
- HSPA4L (heat shock protein family A (Hsp70) member 4 like)
- HSPA6 (heat shock protein family A (Hsp70) member 6)
- HSPH1 (heat shock protein family H (Hsp110) member 1)
- ITGB5 (integrin subunit beta 5)
- JAG1 (jagged canonical Notch ligand 1)
- KREMEN2 (kringle containing transmembrane protein 2)
- LDHB (lactate dehydrogenase B)
- LIMCH1 (LIM and calponin homology domains 1)
- LINC03124 (long independently transcribed non-coding RNA 3124)
- MAPK8 (mitogen-activated protein kinase 8)
- MAPK8IP3 (mitogen-activated protein kinase 8 interacting protein 3)
- MBOAT7 (membrane bound acylglycerophosphatidylinositol O-acyltransferase MBOAT7)
- MFAP3L (microfibril associated protein 3 like)
- MLLT11 (MLLT11 transcription factor 7 cofactor)
- NAP1L2 (nucleosome assembly protein 1 like 2)
- NDRG1 (N-myc downstream regulated 1)
- NEUROD6 (neuronal differentiation 6)
- NOL10 (nucleolar protein 10)
- NPR3 (natriuretic peptide receptor 3)
- NR3C1 (nuclear receptor subfamily 3 group C member 1)
- OSBPL1A (oxysterol binding protein like 1A)
- OSGIN1 (oxidative stress induced growth inhibitor 1)
- P4HA2 (prolyl 4-hydroxylase subunit alpha 2)
- PBX2 (PBX homeobox 2)
- PLA2G3 (phospholipase A2 group III)
- PLAU (plasminogen activator, urokinase)
- PPID (peptidylprolyl isomerase D)
- PPP2R5B (protein phosphatase 2 regulatory subunit B'beta)
- PTBP3 (polypyrimidine tract binding protein 3)
- QSER1 (glutamine and serine rich 1)
- RBM5 (RNA binding motif protein 5)
- RFPL3 (ret finger protein like 3)
- RGS10 (regulator of G protein signaling 10)
- RGS2 (regulator of G protein signaling 2)
- RNASEL (ribonuclease L)
- RO60 (Ro60, Y RNA binding protein)
- RRH (retinal pigment epithelium-derived rhodopsin homolog)
- SERPINB9 (serpin family B member 9)
- SERPINH1 (serpin family H member 1)
- SH3BGR (SH3 domain binding glutamate rich protein)
- SKP2 (S-phase kinase associated protein 2)
- SLC16A3 (solute carrier family 16 member 3)
- SLC5A3 (solute carrier family 5 member 3)
- SLC7A11 (solute carrier family 7 member 11)
- SNAI2 (snail family transcriptional repressor 2)
- SRD5A3 (steroid 5 alpha-reductase 3)
- TENT5C (terminal nucleotidyltransferase 5C)
- YTHDC1 (YTH N6-methyladenosine RNA binding protein C1)
- ZC2HC1C (zinc finger C2HC-type containing 1C)
- ZER1 (zyg-11 related cell cycle regulator)
- ZFAND5 (zinc finger AN1-type containing 5)
- ZNF227 (zinc finger protein 227)
- ZNF235 (zinc finger protein 235)
- ZNF329 (zinc finger protein 329)
- ZNF484 (zinc finger protein 484)

Decreased expression (96):
SHARPIN ANKZF1 MYC SH2B2 FBXL4 ARMC6 SMAD7 AEN INPP5K GPR19 USP6NL ZXDC ANKRD36B GMIP KIZ FAM50B ZNF623 BIK LIAS MANBA LMCD1 RNF38 HEMK2 ACVR2B LYPLA2P1
CCNT1 THOP1 PPP1R13B KLF11 FHIP2B PRKCD RIPOR1 SLC16A6 KRI1 VASP RAPGEFL1 RFTN1 LINC00115 SLC37A1 DPH2 ELMO3 LY6G5C PHC1 CNNM3 ATP8B1 FANCC CYP1A1 IER2 CBX4 KCNN4
ZNF282 LPXN PDGFRL GAREM1 AHR RAP1GAP2 GFOD2 SYTL2 NPY5R SYCP2 SNORA21 BPHL PUS1 MTCL1 MAP6D1 PRMT7 FJX1 RIGI EAF2 TPRA1 MAP3K3 PYCR3 CTSV CCNO APEX2
JUNB KDM7A ZNF721 MTARC1 ZNF365 RHBDF2 NBEAL2 SMARCAL1 NABP2 ASB9 STK25 PARP16 BCL11B ZNF324 ID1 PMS1 CYP20A1 PER3 RRS1 PCF11 LRFN4
